Organism: Homo sapiens
Source: Harmonizome dataset CMAP Signatures of Differentially Expressed Genes for Small Molecules
Set type: small molecule perturbation
Association: gene-small molecule associations by differential expression of gene following small molecule perturbation
Measurement: gene expression by microarray

Increased expression (100):
ADCY6, AGAP2, AHI1, AKAP8L, ANGEL2, ANK3, BICD1, BIN1, BIRC3, BMP1, CDC42BPA, CDK10, CHPF, COLQ, CPEB3, CRB1, CRTC1, CRYGD, CTIF, DOCK6, EFNA4, ELL, ELOA2, ELSPBP1, EMP1,
F11R, FGF2, FGL1, FLT1, FOXO1, FRAS1, FUT6, GAS6, GJA4, GJA8, GNPTAB, GPR3, GRM7, HFE, HTR1F, HTR2B, IGHA1, IGL, IL6ST, INO80B, KCNJ5, KCNMA1, KLF3, KLHL36, KRT18,
LAMP1, MBL1P, MED31, MIR9-1HG, MMP14, MTARC1, MYO9B, MYOF, NFKBIL1, NPRL2, NR4A1, OVOL2, PDE4DIP, PDLIM3, PHF1, PLD1, PLK3, PLSCR3, POU2F2, PPP2R2B, PRMT2IP, PSEN2, PTPRB, PTPRM, RBFOX1,
RDH5, REPS2, RFPL3S, RHEB, RPL10, RTEL1, SEMA4F, SFTPC, SHANK2, SIGLEC5, SIT1, SOCS1, SOX30, STX1A, TCN1, THBS1, TJAP1, TK2, TNFSF4, TPM1, TUBA4B, WDR25, ZC3H7B, ZNF609, ZNF821

Decreased expression (99):
ACAD10, ADAM15, ALDH2, APBB1IP, APOBEC3B, ARMC7, ARRB1, ARSB, ATP8B2, BAK1, BMPR2, CBX7, CCT6B, CD37, CES3, CHMP6, CLCN2, CPTP, CRISPLD2, CTRL, DZANK1, EPHB6, FCGR1A, FOXN2, GABRA4,
GALE, GATC, GNL3LP1, GPR19, GPR22, GTF2I, H1-4, H2AC17, H2BC9, HAAO, IKZF5, IL1RAPL2, KMT5A, KRT8P12, LIG4, LRCH1, LSM14B, METTL8, MGAT4A, MRPL44, MRTFB, MTERF4, MTMR12, MYBL1, N4BP2L2-IT2,
NIPAL2, NPM3, NSD1, NT5M, NUPR1, OR1D2, PARP12, PCDHGB5, PIPOX, PKIG, PLP1, POLR1G, PRAMEF11, PRICKLE3, PTPRS, RNASEL, RNF126P1, RPL10L, RPS6KB2, RRP1, SALL2, SCAI, SCAMP4, SETD1A, SLC22A14,
SLC8B1, SMAD5, STEEP1, SULT1B1, TAF15, TCP11L1, TICAM1, TLR8, TMEM209, TMEM242, TPM3, TRAF2, TRIM25, TRPV6, TSPAN13, TUT1, USB1, USP20, VANGL1, ZFHX2, ZNF322P1, ZNF667, ZNF701, ZNF76

Gene set: benfotiamine-2177
